Increased/decreased resistance to drug in HT-29, Hydroxychloroquine 30.0 µM
Homo sapiens, BioGRID ORCS

A CRISPR screen was carried out to identify genes whose knockout exacerbates or mitigates hydroxychloroquine (HDC) drug toxicity. The top gene hits with an FDR < 0.01 are noted. Negative beta scores indicate genes  whose knockout exacerbates HCQ toxicity (depleted in HCQ samples) and positive beta scores indicate genes whose knockout mitigates toxicity (enriched in HCQ samples).

Cells: HT-29 (Colonic Adenocarcinoma Cell Line)
Setup: Drug Exposure, 14 Days, Hydroxychloroquine 30.0 µM
Phenotype: response to chemicals
Library: Brunello (human) (CRISPRn, knockout, Cas9)
Format: Pool, positive and negative selection
Genes scored: 19114
Analysis: MAGeCK-MLE
Hit criterion: Score.1 (Beta Score) < 0.0 AND Score.2 (FDR) < 0.01 OR Score.1 (Beta Score) > 0.0 AND Score.2 (FDR) < 0.01
Study: Akinci E (2022)

Hits (173):
- PITPNB: Beta Score -1.32
- SPTSSA: Beta Score -1.12
- RPL34: Beta Score -1.1
- NEDD1 (NEDD1 gamma-tubulin ring complex targeting factor): Beta Score -1.1
- GPN2: Beta Score -1.09
- CHD4: Beta Score -1.03
- HEMK2: Beta Score -1.02
- VPS29: Beta Score -1.02
- PLEKHO2: Beta Score 0.358
- PAK6: Beta Score 0.358
- MYL3: Beta Score 0.359
- FRMD4A (FERM domain containing 4A): Beta Score 0.36
- UBXN4: Beta Score 0.36
- EYA3: Beta Score 0.36
- OR4D6: Beta Score 0.361
- ABCF2: Beta Score 0.361
- CREB3L1: Beta Score 0.362
- RBMY1F: Beta Score 0.363
- OR10R2: Beta Score 0.363
- LCOR: Beta Score 0.364
- LEMD1: Beta Score 0.364
- MMS19: Beta Score 0.364
- C4B: Beta Score 0.365
- LAMTOR3: Beta Score 0.366
- VCF1: Beta Score 0.367
- PLEK: Beta Score 0.367
- SDS: Beta Score 0.367
- IL23R: Beta Score 0.368
- OR5T2: Beta Score 0.369
- ASB7: Beta Score 0.37
- EIF2S3: Beta Score 0.371
- KIZ: Beta Score 0.371
- FAM228B: Beta Score 0.372
- AGO4: Beta Score 0.372
- JUN: Beta Score 0.373
- UBXN10: Beta Score 0.373
- APOL4: Beta Score 0.373
- ZDHHC18: Beta Score 0.374
- TAS2R19: Beta Score 0.374
- RBL1: Beta Score 0.374
- DEMA1: Beta Score 0.374
- WDR83: Beta Score 0.375
- PTEN: Beta Score 0.375
- PPP1R16A: Beta Score 0.376
- FABP2: Beta Score 0.376
- MED19: Beta Score 0.376
- UNC50: Beta Score 0.377
- RGMA: Beta Score 0.377
- TCFL5: Beta Score 0.379
- YJU2B: Beta Score 0.379
- PRR21: Beta Score 0.38
- HS3ST3A1: Beta Score 0.381
- NPVF: Beta Score 0.381
- SIX4: Beta Score 0.382
- BTBD16 (BTB domain containing 16): Beta Score 0.386
- GPR15LG: Beta Score 0.386
- LRP6: Beta Score 0.387
- TMX1: Beta Score 0.388
- NOL4L: Beta Score 0.388
- ELF3 (E74 like ETS transcription factor 3): Beta Score 0.389
- PTK2B: Beta Score 0.391
- PROM1: Beta Score 0.392
- MAP3K20: Beta Score 0.392
- AHNAK: Beta Score 0.392
- SHD: Beta Score 0.393
- ACER3: Beta Score 0.394
- NYAP1: Beta Score 0.395
- COL11A1: Beta Score 0.397
- SLC25A16: Beta Score 0.397
- PLCH2: Beta Score 0.397
- AMPD2: Beta Score 0.401
- BPIFB4: Beta Score 0.401
- ENTPD8: Beta Score 0.402
- PLPPR4 (phospholipid phosphatase related 4): Beta Score 0.403
- DYM: Beta Score 0.407
- TAF4: Beta Score 0.407
- GPR65: Beta Score 0.408
- SUPT7L: Beta Score 0.408
- OR52B4: Beta Score 0.408
- PTPN1: Beta Score 0.408
- ZFP69: Beta Score 0.409
- HROB: Beta Score 0.41
- CSNK2A1: Beta Score 0.41
- SLC45A2: Beta Score 0.414
- ZNF154 (zinc finger protein 154): Beta Score 0.414
- H3C11: Beta Score 0.416
- TAF7L: Beta Score 0.416
- WDTC1: Beta Score 0.419
- HSPB6: Beta Score 0.421
- DNAJC6: Beta Score 0.425
- ABCC10: Beta Score 0.426
- CTH: Beta Score 0.426
- ERGIC2: Beta Score 0.426
- POLR2C: Beta Score 0.426
- GCSH: Beta Score 0.426
- MYLIP: Beta Score 0.427
- ZNF575: Beta Score 0.427
- VEZF1: Beta Score 0.429
- SLC9A3: Beta Score 0.429
- LMAN1: Beta Score 0.429
- PSG1: Beta Score 0.431
- TMIGD3: Beta Score 0.433
- EIF3L: Beta Score 0.433
- SPAG4 (sperm associated antigen 4): Beta Score 0.433
- RETREG1 (reticulophagy regulator 1): Beta Score 0.433
- MIER3: Beta Score 0.433
- NCLN: Beta Score 0.434
- DYNC1H1: Beta Score 0.434
- DEFB135: Beta Score 0.434
- ADGRL1: Beta Score 0.435
- GOSR1: Beta Score 0.435
- UBE2F: Beta Score 0.435
- SOX1: Beta Score 0.436
- UGCG: Beta Score 0.437
- TAF12: Beta Score 0.437
- SACK1B: Beta Score 0.439
- PEX13: Beta Score 0.439
- GNPAT: Beta Score 0.444
- SMCO4 (single-pass membrane protein with coiled-coil domains 4): Beta Score 0.448
- DHX35: Beta Score 0.451
- HSH2D: Beta Score 0.452
- LRRC8A: Beta Score 0.452
- GAST (gastrin): Beta Score 0.453
- NICOL1 (NELL2 interacting cell ontogeny regulator 1): Beta Score 0.459
- USP32: Beta Score 0.461
- TMEM128: Beta Score 0.471
- RBAK-RBAKDN: Beta Score 0.471
- SYNC: Beta Score 0.472
- ZNF664 (zinc finger protein 664): Beta Score 0.479
- BACC1: Beta Score 0.48
- GPAT4 (glycerol-3-phosphate acyltransferase 4): Beta Score 0.48
- SMAD7: Beta Score 0.484
- DTHD1: Beta Score 0.486
- FITM2 (fat storage inducing transmembrane protein 2): Beta Score 0.486
- HESX1: Beta Score 0.49
- RNF7: Beta Score 0.49
- PJVK: Beta Score 0.491
- EP300: Beta Score 0.494
- PEX6: Beta Score 0.496
- TPP2 (tripeptidyl peptidase 2): Beta Score 0.501
- PEX3: Beta Score 0.503
- SLC44A4 (solute carrier family 44 member 4): Beta Score 0.508
- TSPAN1: Beta Score 0.512
- PRDM1: Beta Score 0.512
- TCHH: Beta Score 0.525
- ALG12: Beta Score 0.528
- RBM33: Beta Score 0.534
- HLCS: Beta Score 0.535
- SURF4: Beta Score 0.543
- TSPAN3: Beta Score 0.547
- CHRDL1: Beta Score 0.554
- RAB30: Beta Score 0.555
- GYPA: Beta Score 0.559
- KMT2D: Beta Score 0.56
- SCYL1: Beta Score 0.562
- PEX5: Beta Score 0.566
- PEX1: Beta Score 0.567
- INSIG1: Beta Score 0.567
- PON2: Beta Score 0.583
- LYST: Beta Score 0.585
- PHACTR1: Beta Score 0.591
- DCUN1D4: Beta Score 0.636
- CREBBP (CREB binding lysine acetyltransferase): Beta Score 0.642
- PEX7: Beta Score 0.676
- SNX17: Beta Score 0.684
- CHP1: Beta Score 0.724
- RALGAPB: Beta Score 0.731
- OR5AR1: Beta Score 0.738
- PEDS1: Beta Score 0.844
- PEDS1-UBE2V1 (PEDS1-UBE2V1 readthrough): Beta Score 0.86
- FAR1: Beta Score 0.865
- SYT8: Beta Score 0.976
- AGPS (alkylglycerone phosphate synthase): Beta Score 0.985
